# Cell-essential genes from a targeted transcription factor screen in MIA PaCa-2

Organism: Homo sapiens
Source: BioGRID ORCS
Library: Human Kinase Domain-Focused CRISPR Knockout Library (CRISPRn, knockout, Cas9)
Format: Pool, negative selection
Genes scored: 479
Analysis: Log2 Fold Change (L2FC)
Hit criterion: Score.1 (CRISPR Score (CS)) < -1.5
Study: Tarumoto Y (2018), PMID 29526696

this is not a genome-wide screen; the authors screened a targeted kinase domain library in AML versus non-AML cells

Hits (31):
- PKMYT1 (protein kinase, membrane associated tyrosine/threonine 1): CRISPR Score (CS) -7.11
- CHEK1 (checkpoint kinase 1): CRISPR Score (CS) -6.64
- ATR (ATR checkpoint kinase): CRISPR Score (CS) -6.21
- BUB1 (BUB1 mitotic checkpoint serine/threonine kinase): CRISPR Score (CS) -5.77
- PRP4K (pre-mRNA processing factor kinase PRP4K): CRISPR Score (CS) -5.77
- AURKB (aurora kinase B): CRISPR Score (CS) -5.46
- CDK1 (cyclin dependent kinase 1): CRISPR Score (CS) -5.14
- CDK7 (cyclin dependent kinase 7): CRISPR Score (CS) -4.87
- PLK4 (polo like kinase 4): CRISPR Score (CS) -4.8
- CDC7 (cell division cycle 7): CRISPR Score (CS) -4.31
- CDK9 (cyclin dependent kinase 9): CRISPR Score (CS) -4.14
- AURKA (aurora kinase A): CRISPR Score (CS) -3.89
- BUB1B (BUB1 mitotic checkpoint serine/threonine kinase B): CRISPR Score (CS) -3.75
- CDK12 (cyclin dependent kinase 12): CRISPR Score (CS) -3.74
- MTOR (mechanistic target of rapamycin kinase): CRISPR Score (CS) -3.69
- CIT (citron rho-interacting serine/threonine kinase): CRISPR Score (CS) -3.64
- RIOK1 (RIO kinase 1): CRISPR Score (CS) -3.64
- PLK1 (polo like kinase 1): CRISPR Score (CS) -3.51
- CSNK1A1 (casein kinase 1 alpha 1): CRISPR Score (CS) -3.45
- VRK1 (VRK serine/threonine kinase 1): CRISPR Score (CS) -3.45
- WEE1 (WEE1 G2 checkpoint kinase): CRISPR Score (CS) -3.38
- TRRAP (transformation/transcription domain associated protein): CRISPR Score (CS) -2.91
- NRBP1 (nuclear receptor binding protein 1): CRISPR Score (CS) -2.82
- TRPM7 (transient receptor potential cation channel subfamily M member 7): CRISPR Score (CS) -2.61
- WNK1 (WNK lysine deficient protein kinase 1): CRISPR Score (CS) -2.48
- RIOK2 (RIO kinase 2): CRISPR Score (CS) -2.43
- PTK2 (protein tyrosine kinase 2): CRISPR Score (CS) -2.23
- CDK11A (cyclin dependent kinase 11A): CRISPR Score (CS) -1.99
- PIK3R4 (phosphoinositide-3-kinase regulatory subunit 4): CRISPR Score (CS) -1.92
- CDK11B (cyclin dependent kinase 11B): CRISPR Score (CS) -1.62
- BMPR1A (bone morphogenetic protein receptor type 1A): CRISPR Score (CS) -1.56

Cells: MIA PaCa-2 (Cancer Cell Line)
Setup: Timecourse, 12 Doublings
Phenotype: cell proliferation
